# RNASEH2B

Organism: Homo sapiens
Source: Harmonizome dataset LINCS L1000 CMAP CRISPR Knockout Consensus Signatures
Set type: gene perturbation
Association: gene-gene associations by differential expression of gene A following perturbation of gene B
Measurement: gene expression by L1000 assay

ribonuclease H2, subunit B. RNase H2 is composed of a single catalytic subunit (A) and two non-catalytic subunits (B and C) and specifically degrades the RNA of RNA:DNA hybrids. The protein encoded by this gene is the non-catalytic B subunit of RNase H2, which is thought to play a role in DNA replication. Multiple transcript variants encoding different isoforms have been found for this gene. Defects in this gene are a cause of Aicardi-Goutieres syndrome type 2 (AGS2). [provided by RefSeq, Nov 2008] (NCBI Entrez Gene Database, 79621)

Increased expression (249):
POLG2, GAPDH, SERPINB2, KYNU, GLUL, TIMM22, AKAP12, ARPP19, AKR1C2, ADM, H1-2, AKR1C1, FOXD1, BIK, NEAT1, ZBTB35, WSB1, CAMK2N1, NUPR1, IPO13, SYNGR3, HMOX1, PTGER4, HOXC10, BTG1,
HIRA, NBPF10, SOD2, FTH1, AKR1B10, C1S, TSC22D2, CHEK2, NIP7, ZMAT3, KLF4, SAT1, ERAP2, KLHL24, CXCL10, DUSP5, FOSB, GCLC, SMURF2, PTGES, GADD45A, TOX3, EGR1, CCL20, SNAPC1,
COG5, AKR1C3, EFHD1, APOD, PMP22, FHL2, EIF5B, TOB2, BRD2, PLA2G2A, IER5, WASL, NFAT5, UPK1B, NDRG1, ITCH, EIF4G1, STC1, BAG2, FADS3, PHLDA2, CA12, IGFBP5, DKK1, YRDC,
MYLIP, DSP, GPNMB, GPRC5A, ADA, CCDC86, RAD23B, PLK2, SOX4, JUNB, LGALS3, TPD52L1, ZNF281, RPS6KA3, H2BC12, MED1, CNOT4, GNA11, CRYAB, OPN3, ZNF277, CITED2, ZNF91, BIRC3, MIR22HG,
H2BC5, NFKBIA, CERT1, TBC1D8, NAA15, PMAIP1, CARMIL1, SLC27A2, OSR2, MAGEA3, GADD45B, ANKRD12, PSMB9, EDEM3, SNHG32, LARP6, CBX6, DNAJB2, RALA, CXCL8, JMJD6, EIF2AK3, DUSP14, EIF2S3, AK4,
GEM, PRAME, EMP1, SPATA20, TNXB, KIAA0930, RPL29, RUBCN, CLU, KPNA4, NRN1, ADAMTS5, KRT6A, MAFB, NMD3, CHORDC1, ALDH1A1, PSMB8, RAB14, NKX3-1, SENP6, HSD17B2, GBP2, TAP1, FEM1C,
FNDC3B, NOP53, SLC35D1, GSR, PRSS23, GNL2, MAVS, PIP5K1A, PER2, TUFT1, CUX1, EHHADH, PICALM, TRIM38, DIO2, MYO1E, PSMD12, SOX9, AGO3, DDX21, NAMPT, CRK, NADK, TFPI2, TYMP,
HDAC9, CD164, ZKSCAN1, IGF2BP3, TPTE, ADAM10, SPINK2, VNN1, TTC17, LYST, IPO7, P4HA2, PPP1R15A, PERP, OXSR1, AMDHD2, MAGEA12, HPS5, SRSF10, TSLIG2, MAB21L1, MITF, CHERP, HSPA2, RIOK3,
MBD1, MLXIP, FXR1, ATP6V1F, MAFF, SSX1, ZNF654, CYP1A1, RIT1, PARP12, DNAJA1, FOSL1, YBX3, REPIN1, PTHLH, DUSP4, ANKRD36, PVR, TPCN1, GSN, NOTCH2, H2AC8, HSPA4L, IL32, MMP9,
CTTN, RSRC1, ELL2, ZCCHC2, HSP90AA1, ARID5B, APOL2, MYH9, RND1, MAOA, CPD, TAF9, ALDH1A3, HLA-E, ZNF536, HK2, PPL, CORO2B, MARK2, S100A7, RPS6KB1, STX3, ARHGEF2, DST

Decreased expression (250):
NPTX2, PUF60, HOPX, CPA3, LXN, GNAS, CXCL14, ID4, ARID4A, ARHGEF12, SPON1, CEBPA, ANOS1, FRZB, LAPTM4B, CEP15, CD40, DPYSL3, CLIC5, CD200, TMSB15A, SRGN, SCGB1D2, QPCT, HBB,
JCHAIN, RNASE1, CHI3L1, MSLN, SORL1, SOX11, GAS1, ALOX5, CDH3, SDC1, ZDHHC6, STON1, DLK1, FXYD6, INSIG1, COL10A1, GRIA2, PDGFRA, SPARC, MDK, SELENBP1, FZD6, CLC, BGN, CYP4B1,
GRAMD1C, ESR1, TCEA1, FTO, SCGB2A1, HPGD, MYH10, SIRT3, DACH1, LAMP5, DDIT4, GAL, KLK7, PBX1, CFI, SCUBE2, BHLHE41, PDZK1IP1, RTN1, NDN, NSG1, SERPINA1, CRIP2, GREM1, KLK8,
FOLR1, NEBL, GPC4, RAPGEF5, H1-10, KRT1, ITM2C, HSDL2, ARMCX1, PRDX2, RPA3, POLE2, GDF3, ANO10, TMX4, TADA2A, BMPR1A, ELOVL6, SCNN1A, FASN, TUBA1A, PLK1, DNMT3A, CYB5R2, ADGRG2,
LRP2, GPM6B, CETN2, LST1, LMO2, NDNF, THY1, ENPP4, LYPD1, LAPTM5, ACAT2, MALL, PGAP1, SUB1, CPE, ADD3, MARCHF8, FBP1, GPX7, TYRP1, LGR4, MDFIC, ST6GAL1, PRUNE2, SEPTIN10,
KRT2, RPS6KA2, PDLIM3, RNF144A, CRABP1, ARNT2, MANSC1, SLC1A1, PLAT, DHCR24, HEPH, PRIM1, IMPA2, ID1, TACSTD2, SLC47A1, PLLP, SLC30A1, CASP10, DSG1, BANK1, DLGAP5, HOXB2, SCGB2A2, FGFR1,
FCGR2A, MGMT, CDCA4, RNASEH2A, CACNA2D2, VCAN, SLC16A5, TRPS1, TCFL5, CDC45, LAGE3, NELL2, HADHA, TNFSF13B, ABCC4, OLFML3, VBP1, EIF4EBP1, CBFB, EPS8L1, NES, SALL2, PTH2R, SFTPD, XYLT1,
SOX17, KLK5, NFIB, KCNK3, TSPAN13, BEX3, SQLE, CDKN1B, RARRES2, CTNNBIP1, THEM6, IFITM1, PLN, TNS1, PCK2, SRSF6, C7, EGR3, SCD, MATN2, GNG10, SGCG, SLPI, IDH2, SLC34A2,
LGALS1, LTF, CYC1, ARMCX2, VTCN1, RPL39L, ADGRF5, SLC35A5, HOXD1, PPA2, TFDP1, UROS, CST1, EMP2, STAU2, KIF5C, PLXNC1, GSPT2, ARHGEF4, VWA5A, LDLRAD4, DEPTOR, CD52, HAS2, EDNRA,
HMBS, GIMAP4, MAGED1, TCEAL2, FABP7, MRPL19, PRKDC, HAT1, NPY1R, GLB1L2, DCHS1, TXNDC9, DNMT3B, PRKD1, BBOX1, LMO3, MYBL2, ACSL5, SPCS3, GPAA1, RMI1, DHRS11, HEY1, MNDA, ZNF586

Link: https://ncbi.nlm.nih.gov/gene/79621
